raloxifene-202
Homo sapiens, Harmonizome dataset CMAP Signatures of Differentially Expressed Genes for Small Molecules

Set type: small molecule perturbation
Association: gene-small molecule associations by differential expression of gene following small molecule perturbation
Measurement: gene expression by microarray

Increased expression (100):
TMBIM4 TSN RBBP6 LENEP ZMIZ2 WDTC1 MYL4 TRA2A ANKZF1 TMEM127 CYP2A7 ERN2 MALT1 ZNF331 CFAP410 ADAM22 ZMYM1 PCMT1 ZNF518A PLA2G12A CTC1 PAK3 GALR3 MMP19 SOD2
FKBP2 ACAA2 LRP6 PDGFA ITSN1 ERCC5 FBLN1 PCTP ZFAND5 TMCC1 ARNT CORO1B NDUFB7 CADM1 UNC93B1 NR3C1 GPRIN2 TPI1 SLC35D2 KCNS1 NF1 AGRN ZNF473 MSH3 IGKC
H2BC5 GPR107 BAIAP2 ME1 NFAT5 OR10J1 RBL2 SLC25A12 SHB LHX2 UPP1 GIT2 TEK IL15RA ITIH2 FAM114A2 KHNYN ARPC4 NDRG2 PADI2 TRD USP20 SIGMAR1 VPS13D HLA-E
TRIM2 CHD9 CSE1L SLC16A3 BMAL1 EXTL3 PLEKHG3 PFKFB1 TRAK1 SH3BGR RPS17P5 DUSP22 HEG1 KYNU FXR2 EIF2AK2 SLC13A3 CA11 PRDM11 PPP1R7 PCSK7 ATR TIMM10B TRABD TRAPPC12

Decreased expression (99):
ACTG2, AEN, AHSP, AMN, ASPA, ATP8B1, ATP8B2, B3GNT3, BCKDHA, BEST2, CALB2, CAV3, CCNP, CD48, CD5, CDHR2, CEBPE, CENPO, CHAC1, CHGA, CLSTN3, COBL, COLEC12, COQ8A, CXCL9,
DCPH1, DDX51, DENND2B, DGCR5, DYNC1LI1, ERCC2, EXOSC9, FAAP24, FCHSD2, FLRT1, FUT2, GAPDHS, GFRA1, GPA33, GPR27, GRM4, GSTP1, H1-2, H4C7, HAMP, HOXC4, IL7R, INA, KLHL36, KRI1,
LGMN, LONRF3, LY86, MT3, NDE1, NIPAL2, NPY, NPY1R, OR1F1, PADI1, PCDHB3, PCOTH, PIGZ, PKD2L1, PLA2G2A, PLCD1, PLEKHO1, POLR1HASP, POM121L2, PPRC1, RNF121, S1PR4, SEMA3A, SH3TC1, SLC26A10P,
SLC4A5, SMU1, SND1-IT1, SOBP, SOX12, SRPK3, STAB2, STAC, STARD5, STX5, SYNPO, TCIRG1, TFAP4, TGM5, TMEM176A, TMEM74B, TMSB4Y, VGF, VWA1, WASF1, WWC2, ZCCHC2, ZFHX3, ZFHX4
